# trifluridine-3559

Organism: Homo sapiens
Source: Harmonizome dataset CMAP Signatures of Differentially Expressed Genes for Small Molecules
Set type: small molecule perturbation
Association: gene-small molecule associations by differential expression of gene following small molecule perturbation
Measurement: gene expression by microarray

Increased expression (98):
SIPA1, RNF19B, CCNG2, LIMK2, KIAA0513, BMP1, MYOF, ANKRA2, PMAIP1, TTC38, C1QTNF1, SLC7A11, ADGRE1, RBFOX2, DDIT4, CDKN1A, GPR87, IFNG, PIGC, PQBP1, BDKRB2, NMT2, LIF, BLNK, ARFGEF2,
BTG2, C11orf21, RBFA, NF1, SLIT2, AIF1, TNFRSF10C, SATB2, H2BC17, PAX5, GADD45A, SESN1, KLF9, OSMR, LEPR, STK11, TMCC2, CACNA1G, PADI3, VN1R1, MDM2, EGFR, CFAP69, ACP3, SLC1A4,
GAD1, RGS20, PLK3, OXTR, CDH11, C10orf95, EPHB2, SHOX2, ZNF750, ZNF304, MAP2, KLHL22, SLC17A7, INHBE, TP53I3, CAMK1, XPNPEP1, GPRASP1, CEL, FADS3, RND1, GPER1, SERPINF1, TNFRSF11B, KCNAB2,
PTGER3, SPTAN1, SRPK2, MMP16, SVIL, CDC14A, ERC2-IT1, TMEM144, FOXO4, TMEFF1, TFEB, STOM, GABBR2, FAS, EFNB3, GK3, NUPR1, HDAC11, DNAJB4, SLC52A1, ABCA12, DDIT3, MTNAP1

Decreased expression (100):
H2BC10, ENO3, KLHL36, DEPDC1, PPT2, TACC3, LRRC20, ASPM, CENPE, KIF23, FAM204A, PYCR3, CCNB1, CXADR, SULT4A1, DLGAP5, CHST11, H2BC9, BAHCC1, CACNA1H, MAPKBP1, CDC20, WDR4, JMJD4, H1-3,
ZNF205, TPX2, BAHD1, CDK20, FKBP10, TRAPPC14, BORA, ARHGEF17, H1-4, H2BC8, PSRC1, H4C6, POM121, TUBA3D, THNSL1, LINC00115, SGCG, ESPL1, TROAP, UBE2C, PAGR1, SIRT6, SUN2, UBE2S, H4C3,
ITGA3, HOXC11, MC1R, CBX4, HJURP, TRABD, ANKS1A, PPAN, MMP15, KIF18B, INCENP, ODF2, MTG1, CDK5RAP2, TCTN1, STK16, ZNF804A, CAMKMT, ANAPC2, CCS, SLC12A8, LOC729164, WLS, DHDDS, KIF20A,
LHX1, HMMR, NDC80, ACSL4, SCD5, AXIN1, GABRB2, QPCTL, RAB3IL1, TIMM50, KIF14, UNC119, CCNO, PIMREG, H2AC13, ALPK1, CBX8, H2AC14, SLC9A8, CENPF, H3C2, PLK1, FPGS, H1-0, ATP8B2
